Gene set: CPC014 MCF7 6H-b3063-10.0
Species: Homo sapiens
Database: Enrichr library LINCS L1000 Chem Pert
Set type: genes differentially expressed after treatment with a drug or compound
Resource: https://clue.io/

Up-regulated or higher (35):
ALDOB, AMT, AMZ2, APEH, ARHGAP12, B3GALT1, BBS4, C11ORF48, CCR3, CD40, CDHR1, CRTAP, DICER1, DTL, EPN2, ERLIN1, FRS3, GDI2, LOXL1, LYRM1, MBNL2, MELK, NOC2L, NPHS2, NPM3,
OLFML2B, PKP3, PLS1, POLE2, PTK2B, RNF34, RPAP1, SH3BP5, SPEN, SYNGR3

Down-regulated or lower (6):
AFF1, BZW1, MAP7D1, ATP6V0A1, CALM1, EFCAB11
